CSNK1A1L knockdown 96h A549
Homo sapiens, Enrichr library L1000 Kinase and GPCR Perturbations

Set type: genes differentially expressed after knockdown, knockout, mutation or overexpression of the named gene
Resource: https://clue.io/

Up-regulated or higher (300):
LINC00588 GSC2 GALNT8 ZNF780B SIRT5 CYBC1 B3GALT5 RECQL5 HCG4B EEA1 SPATA31F2P MRPS27 PAPOLB FLT4 ZBTB39 SMG7-AS1 MRNIP LPAR4 TNP2 KLHDC2 LOC1720 DNAJA2 TKFC TAF1B HBBP1
OR7E87P YJU2 PSMD9 PRAMEF12 CSNK2A2 CTLA4 ATP11B FRMPD4 TUB AGBL3 PRX SPOCK3 ITGB3 THNSL1 DELEC1 ZFP69B HOXD1 RPS6 PURG TNFSF18 HIKESHI NECAB3 ADAM3A FAABTP GTPBP4
DRC4 CNTN2 FBXO4 CLCNKB ZBTB22 LY6G5C BCKDK IPCEF1 ST6GALNAC2 MATR3 PHAF1 HCRTR1 PCDH11Y HCN4 MAFF MAPKAPK3 ORC5 IMPG2 PLA2R1 EXOSC1 SMC1A LOC79999 MINDY2 DBT CTPS2
SIDT1 NRDE2 PPARA KAT8 TCP10L ZNF334 ALDOA PLCH1 SATB1 RARS2 HFE LOC441204 HSPB1 ZNF236 RPA2 TCF25 CRHR1 ATXN3L ST8SIA3 MGAT4C CHRNA10 ADAMTS12 TSPAN12 TIGD6 FSHR
TRMT9B PTH GFM1 PTPRB NR2E3 JPH3 WBP2 GNRHR RHOBTB3 AVPR1B LINC00574 P2RY6 NAB2 MGC4859 ZXDB FAM186A CTSL ELOA2 EMSY CCT8L2 ECI1 ABCC10 KDELR3 SF3B2 ST8SIA5
ZNF280B CASP10 AMZ2 TBXT TOP3B RHD PKD1L1-AS1 HECW1 FGR DPY19L2P2 BTC PI4K2A FANCE CHRM4 USH2A PARP6 FAM13C FCGR1A MT3 PKD2L2 EIF2AK1 PAFAH2 ZNF7 ITFG2 FBXW10B
CACNB2 TAF7L IFI44 MYH4 KMT2D NFE2L2 SLC68A1 KIAA0319 GDF15 COQ7 ZNF204P HERC2 SLC2A11 TRAF3IP3 DIAPH3 RNF17 FSCN2 FBXO38 PRMT8 ITGB1 C8G LILRP2 IDI2-AS1 ZNF214 CTAG2
INVS ZNF205-AS1 PALB2 MOGAT2 RHCE SP140L SNAPC4 GRAP2 HGS TBC1D31 CADPS GRK6 CCDC87 MSH4 DKFZP434C153 MAPK4 B3GALT2 VN1R1 C5AR2 EEF2 HSPA9 BLZF1 OLA1 NPFF VANGL1
SLC25A42 ANP32CP VAMP1 PDE6C CHAT THAP9 DUOX2 THPO CLSTN2 ZIC4 IKBKB NARF OR2W1 WRNIP1 TBR1 PRDM9 COPG2IT1 ANKRD1 LOC100170939 KCNA10 BTF3P11 KCNH6 LPAR2 SLAMF7 PART1
RNF130 ZNF446 LOC100506571 EMP2 ADARB1 PRKG1 CCAR2 ASMTL-AS1 TRPC5 ALK GPKOW TAB1 GLRA3 OR7A17 ACSL6 DGCR8 VPS9D1 HOXD12 TBC1D30 CNOT4 IREB2 COL4A4 FCAR GLI2 BPNT1
ZMAT4 RFPL1 AVPR1A ALX4 PAX3 HSBP1 H4C13 MMP8 TEX13B ZNF355P PNPLA4 ADAMTS20 ASB1 PEX6 GPR85 CATR1 TRIM29 RXFP3 UBR2 PDC DIPK2B GPR50 KIAA0408 ZNF674 STAT1
LINC00328 SLC25A21 LRTM1 PHF10 NR5A1 ZPR1P1 PSMA5 FOXD3 SERGEF TYMS NPBWR2 ZNF571 GRIK1 AP3B2 MBTPS1 MIS18BP1 DIO1 ZNF16 BRSK2 SART3 OCM2 RAB9BP1 GRM2 ADRA1B MC3R

Down-regulated or lower (300):
A2M ABCB8 ABCG4 ACAD8 ACHE ADAMTS3 ADGRE5 ADM2 AIMP2 ALG12 ALKBH4 ALX3 AMELY AOAH API5 ARHGEF5 ARR3 ASPH ATP5F1E ATP5PF ATRAID AVL9 B4GALT4 BARD1 BATF3
BORCS6 BRF2 BUD23 C11orf68 C2orf42 CACNG1 CALB2 CARD10 CASP8 CBLB CCDC9 CCN2 CD24 CD44 CD63 CD9 CDC25B CEND1 CENPA CHAD CHRNA4 CLBA1 CLDN3 CMA1 CMAS
CNGB3 CNN3 CNPY4 COA3 COL4A1 COPS8 COQ3 COTL1 CPNE7 CTSZ DDX18 DGUOK DIS3 DLG4 DOK4 DPF3 DPYSL2 DPYSL4 DUSP6 EEF1AKMT2 EFNA5 EHBP1 EIF4G2 EIF5 EMC8
ENOPH1 EPHA3 ERCC6L FAM66D FCN2 FGF17 FGF23 FKBP4 FKTN FLJ11710 FOXM1 GDF2 GEM GLI1 GLRX3 GNAS GOLM1 GRTP1 HDDC2 HGF HGFAC HIC1 HIGD1A HOXB7 HRH1
HSD17B14 HSP90AA1 IBA57 ICAM1 IGF2-AS INSL6 IPO7 IQCB1 KCNC2 KDM1A KDM5D KIF1C KIR3DX1 KLHL9 KLKB1 KPNA2 KPTN KRR1 KRT23 KRT8 KRT81 KSR1 LCT LDLR LGALS1
LGALS4 LGI2 LHFPL2 LIMK1 LMO1 LOC145678 LOC730227 LOXL2 LPAR1 LRRC20 LSM1 LTB4R2 LTN1 MACROH2A2 MANBA MAP3K9 MAP4K2 MAPKAP1 MED4 MEIS2 MLF2 MOSPD2 MRPL28 MRPS34 MTHFR
MTMR8 MTRR MVB12B MYOG N4BP2L1 N4BP2L2-IT2 NAP1L4 NARS1 NDUFB6 NFATC1 NFIB NFIC NIN NIPBL NISCH NIT2 NOC4L NOL8 NT5DC2 NT5E NUBP2 NUCLEOLIN OPA1 OR10C1 OR12D2
OSBPL1A OTUD3 PAICS PAPSS2 PARD3 PCLAF PCNX2 PCSK5 PDCD1 PEG10 PELP1 PGPEP1 PGRMC1 PI4KB PLEKHA1 PLXNA2 PNLIP POLDIP2 POLR2L POU5F1B PPP1R7 PRELID3A PREX2 PRLH PRM1
PRPF40A PRSS23 PRSS3 PSMB5 PSMB6 PSMD11 PTAFR PTH2R PTPA PXDN PZP RAB1B RAB29 RAB6A RASGRP2 RBMX2 RBPJL RHOG RLIG1 RPL41 RPS4Y1 S100A3 SAMD4A SCTR SDAD1
SEC61B SELP SEMA3A SEPTIN9 SETD1A SH2D1A SHARPIN SLC20A2 SLC26A1 SLC35B1 SLC35F6 SLC37A4 SLC3A1 SMAD1 SMAD6 SMPDL3B SMURF2 SQSTM1 SREK1 SRSF11 SRSF7 SSB STAG2 STK25 STOML2
STRA6 STX2 STXBP2 SYDE1 TARBP2 TBC1D1 TBC1D2B TBL2 TBX10 TCF15 TES TFE3 TLR6 TM9SF3 TMEM121 TMEM134 TMEM160 TMEM41B TMPO TNFRSF1A TNPO3 TRAF6 TRBC2 TRIM3 TRMT61B
TSC1 TSC22D2 U2AF2 UBL4A UCHL3 UQCR11 URM1 USH1C UTP20 VDAC1 VPS26C VRK3 VSX1 WASF2 XPO4 XPO6 XYLT2 ZBP1 ZNF107 ZNF148 ZNF280A ZNF324 ZNF358 ZNF385D ZWINT
